# Genes Up-Regulated In HD Grade 0 Markers In Human Caudate Nucleus (HG-U133A) GSE3790

Organism: Mus musculus
Source: Enrichr library HDSigDB Mouse 2021
Set type: gene signatures collected for Huntington's disease research
Resource: https://www.hdinhd.org/

Genes (24):
- Prkx (protein kinase, X-linked)
- Tob2 (transducer of ERBB2, 2)
- Erbb2 (erb-b2 receptor tyrosine kinase 2)
- Tymp (thymidine phosphorylase)
- Inhbb (inhibin beta-B)
- Ifit3 (interferon-induced protein with tetratricopeptide repeats 3)
- Itpkb (inositol 1,4,5-trisphosphate 3-kinase B)
- Klc1 (kinesin light chain 1)
- Map4 (microtubule-associated protein 4)
- Tns1 (tensin 1)
- Plxnd1 (plexin D1)
- Saa2 (serum amyloid A 2)
- Eml3 (echinoderm microtubule associated protein like 3)
- Itgb4 (integrin beta 4)
- Tap1 (transporter 1, ATP-binding cassette, sub-family B (MDR/TAP))
- Tcf4 (transcription factor 4)
- Mylk (myosin, light polypeptide kinase)
- Rapgef3 (Rap guanine nucleotide exchange factor (GEF) 3)
- Pgam2 (phosphoglycerate mutase 2)
- Zcchc24 (zinc finger, CCHC domain containing 24)
- Rom1 (rod outer segment membrane protein 1)
- Aldh4a1 (aldehyde dehydrogenase 4 family, member A1)
- Cxcl9 (C-X-C motif chemokine ligand 9)
- Tmem140 (transmembrane protein 140)

Study: GSE3790
